# Clobetasol propionate_A549

Organism: Homo sapiens
Source: Harmonizome dataset Tahoe Therapeutics Tahoe 100M Perturbation Atlas
Set type: drug perturbation
Association: gene-drug perturbation associations by differential expression of gene following drug perturbation
Measurement: gene expression by RNA-seq

Clobetasol propionate perturbation in A549 cell line (Tahoe Therapeutics)

Increased expression (100):
- TANC2 (tetratricopeptide repeat, ankyrin repeat and coiled-coil containing 2)
- TBC1D8 (TBC1 domain family member 8)
- AKAP12 (A-kinase anchoring protein 12)
- AHNAK (AHNAK nucleoprotein)
- PTPRM (protein tyrosine phosphatase receptor type M)
- LDHA (lactate dehydrogenase A)
- MAML3 (mastermind like transcriptional coactivator 3)
- LPP (LIM domain containing preferred translocation partner in lipoma)
- PHLDB2 (pleckstrin homology like domain family B member 2)
- ALDH1A1 (aldehyde dehydrogenase 1 family member A1)
- ADGRG6 (adhesion G protein-coupled receptor G6)
- THSD4 (thrombospondin type 1 domain containing 4)
- FKBP5 (FKBP prolyl isomerase 5)
- DOCK5 (dedicator of cytokinesis 5)
- MTUS1 (microtubule associated scaffold protein 1)
- ABTB3 (ankyrin repeat and BTB domain containing 3)
- ASPH (aspartate beta-hydroxylase)
- CD55 (CD55 molecule (Cromer blood group))
- AKR1C2 (aldo-keto reductase family 1 member C2)
- NAMPT (nicotinamide phosphoribosyltransferase)
- MDM2 (MDM2 proto-oncogene)
- ARHGAP26 (Rho GTPase activating protein 26)
- ERRFI1 (ERBB receptor feedback inhibitor 1)
- POTEF (POTE ankyrin domain family member F)
- B4GALT1 (beta-1,4-galactosyltransferase 1)
- FGD4 (FYVE, RhoGEF and PH domain containing 4)
- STOM (stomatin)
- PTPRN2 (protein tyrosine phosphatase receptor type N2)
- PON2 (paraoxonase 2)
- ABCA1 (ATP binding cassette subfamily A member 1)
- AKAP13 (A-kinase anchoring protein 13)
- RNF145 (ring finger protein 145)
- LAMB1 (laminin subunit beta 1)
- UBE2E2 (ubiquitin conjugating enzyme E2 E2)
- HIPK2 (homeodomain interacting protein kinase 2)
- ANKRD28 (ankyrin repeat domain 28)
- MCL1 (MCL1 apoptosis regulator, BCL2 family member)
- RIMKLB (ribosomal modification protein rimK like family member B)
- STXBP5 (syntaxin binding protein 5)
- DIP2C (DIP2 acetate--CoA ligase C (putative))
- IL6ST (interleukin 6 cytokine family signal transducer)
- SLC44A1 (solute carrier family 44 member 1)
- FAT1 (FAT atypical cadherin 1)
- PTPN12 (protein tyrosine phosphatase non-receptor type 12)
- PTMA (prothymosin alpha)
- ACSL3 (acyl-CoA synthetase long chain family member 3)
- HPCAL1 (hippocalcin like 1)
- DPYD (dihydropyrimidine dehydrogenase)
- ENO1 (enolase 1)
- NRCAM (neuronal cell adhesion molecule)
- MED13L (mediator complex subunit 13L)
- SLC38A2 (solute carrier family 38 member 2)
- TPT1 (tumor protein, translationally-controlled 1)
- PTPRJ (protein tyrosine phosphatase receptor type J)
- HSP90AA1 (heat shock protein 90 alpha family class A member 1)
- SLC45A4 (solute carrier family 45 member 4)
- EPS8 (EGFR pathway substrate 8, signaling adaptor)
- ZBTB16 (zinc finger and BTB domain containing 16)
- AGFG1 (ArfGAP with FG repeats 1)
- RPGR (retinitis pigmentosa GTPase regulator)
- GAREM1 (GRB2 associated regulator of MAPK1 subtype 1)
- PACSIN2 (protein kinase C and casein kinase substrate in neurons 2)
- ABTB2 (ankyrin repeat and BTB domain containing 2)
- PRKDC (protein kinase, DNA-activated, catalytic subunit)
- C3 (complement C3)
- PGK1 (phosphoglycerate kinase 1)
- HNRNPA2B1 (heterogeneous nuclear ribonucleoprotein A2/B1)
- HNRNPU (heterogeneous nuclear ribonucleoprotein U)
- LDLRAD3 (low density lipoprotein receptor class A domain containing 3)
- TGM2 (transglutaminase 2)
- HSP90B1 (heat shock protein 90 beta family member 1)
- PLCB4 (phospholipase C beta 4)
- MAP4K4 (mitogen-activated protein kinase kinase kinase kinase 4)
- ATP1A4 (ATPase Na+/K+ transporting subunit alpha 4)
- NEBL (nebulette)
- IRS2 (insulin receptor substrate 2)
- DNAH5 (dynein axonemal heavy chain 5)
- PLEKHA7 (pleckstrin homology domain containing A7)
- USP3 (ubiquitin specific peptidase 3)
- VIM (vimentin)
- PSD3 (pleckstrin and Sec7 domain containing 3)
- TGFBR1 (transforming growth factor beta receptor 1)
- PLS3 (plastin 3)
- RPH3AL (rabphilin 3A like (without C2 domains))
- KRT7 (keratin 7)
- PRKCA (protein kinase C alpha)
- TMEM164 (transmembrane protein 164)
- TOP1 (DNA topoisomerase I)
- KRT18 (keratin 18)
- PM20D1 (peptidase M20 domain containing 1)
- NNMT (nicotinamide N-methyltransferase)
- FOXP1 (forkhead box P1)
- ANXA1 (annexin A1)
- MAML2 (mastermind like transcriptional coactivator 2)
- AGTPBP1 (ATP/GTP binding carboxypeptidase 1)
- MBNL2 (muscleblind like splicing regulator 2)
- ERGIC1 (endoplasmic reticulum-golgi intermediate compartment 1)
- ZFHX3 (zinc finger homeobox 3)
- LRPPRC (leucine rich pentatricopeptide repeat containing)
- ABLIM2 (actin binding LIM protein family member 2)

Decreased expression (100):
- PDE10A (phosphodiesterase 10A)
- SMAD3 (SMAD family member 3)
- DCBLD2 (discoidin, CUB and LCCL domain containing 2)
- GRB10 (growth factor receptor bound protein 10)
- CYP24A1 (cytochrome P450 family 24 subfamily A member 1)
- EXT1 (exostosin glycosyltransferase 1)
- IGFBP3 (insulin like growth factor binding protein 3)
- KIRREL3 (kirre like nephrin family adhesion molecule 3)
- CMIP (c-Maf inducing protein)
- MT2A (metallothionein 2A)
- BMAL2 (basic helix-loop-helix ARNT like 2)
- STC1 (stanniocalcin 1)
- PAPPA (pappalysin 1)
- UACA (uveal autoantigen with coiled-coil domains and ankyrin repeats)
- CEMIP (cell migration inducing hyaluronidase 1)
- NAV2 (neuron navigator 2)
- FNDC3B (fibronectin type III domain containing 3B)
- ITGA2 (integrin subunit alpha 2)
- NCOA7 (nuclear receptor coactivator 7)
- RNF213 (ring finger protein 213)
- OSMR (oncostatin M receptor)
- CRIM1 (cysteine rich transmembrane BMP regulator 1)
- KLF7 (KLF transcription factor 7)
- RPS19 (ribosomal protein S19)
- DDX60L (DExD/H-box 60 like)
- RIGI (RNA sensor RIG-I)
- SMURF2 (SMAD specific E3 ubiquitin protein ligase 2)
- FAM107B (family with sequence similarity 107 member B)
- SLC35F3 (solute carrier family 35 member F3)
- MYO10 (myosin X)
- CD44 (CD44 molecule (IN blood group))
- ARHGAP5 (Rho GTPase activating protein 5)
- NRIP1 (nuclear receptor interacting protein 1)
- SIPA1L3 (signal induced proliferation associated 1 like 3)
- RIN2 (Ras and Rab interactor 2)
- PTGS2 (prostaglandin-endoperoxide synthase 2)
- TM4SF1 (transmembrane 4 L six family member 1)
- PARP14 (poly(ADP-ribose) polymerase family member 14)
- KIAA1217 (KIAA1217)
- NPAS2 (neuronal PAS domain protein 2)
- SH3KBP1 (SH3 domain containing kinase binding protein 1)
- KDM7A (lysine demethylase 7A)
- RAI14 (retinoic acid induced 14)
- GAPDH (glyceraldehyde-3-phosphate dehydrogenase)
- SEMA4B (semaphorin 4B)
- PLSCR1 (phospholipid scramblase 1)
- GOLGA4 (golgin A4)
- CSGALNACT1 (chondroitin sulfate N-acetylgalactosaminyltransferase 1)
- PNPT1 (polyribonucleotide nucleotidyltransferase 1)
- RSPO3 (R-spondin 3)
- RASA2 (RAS p21 protein activator 2)
- PARD3 (par-3 family cell polarity regulator)
- SAMD4A (sterile alpha motif domain containing 4A)
- CA12 (carbonic anhydrase 12)
- EGFR (epidermal growth factor receptor)
- DUSP16 (dual specificity phosphatase 16)
- ETNK1 (ethanolamine kinase 1)
- VEZT (vezatin, adherens junctions transmembrane protein)
- SP100 (SP100 nuclear body protein)
- LOXL2 (lysyl oxidase like 2)
- PITPNC1 (phosphatidylinositol transfer protein cytoplasmic 1)
- TDRD7 (tudor domain containing 7)
- GPRIN3 (GPRIN family member 3)
- KYNU (kynureninase)
- RUNX1 (RUNX family transcription factor 1)
- EIF1 (eukaryotic translation initiation factor 1)
- NFAT5 (nuclear factor of activated T cells 5)
- HERC4 (HECT and RLD domain containing E3 ubiquitin protein ligase 4)
- TXNRD1 (thioredoxin reductase 1)
- PRG2 (proteoglycan 2, pro eosinophil major basic protein)
- RPLP1 (ribosomal protein lateral stalk subunit P1)
- BHLHE40 (basic helix-loop-helix family member e40)
- SRGAP1 (SLIT-ROBO Rho GTPase activating protein 1)
- NDRG1 (N-myc downstream regulated 1)
- ATP1B1 (ATPase Na+/K+ transporting subunit beta 1)
- GPRC5A (G protein-coupled receptor class C group 5 member A)
- FBXL2 (F-box and leucine rich repeat protein 2)
- NPC1 (NPC intracellular cholesterol transporter 1)
- PDZD8 (PDZ domain containing 8)
- PPFIBP1 (PPFIB scaffold protein 1)
- PDLIM5 (PDZ and LIM domain 5)
- ABL2 (ABL proto-oncogene 2, non-receptor tyrosine kinase)
- TNFAIP8 (TNF alpha induced protein 8)
- RRBP1 (ribosome binding protein 1)
- IMMP2L (inner mitochondrial membrane peptidase subunit 2)
- TPM1 (tropomyosin 1)
- SERPINB9 (serpin family B member 9)
- ATG7 (autophagy related 7)
- BTG1 (BTG anti-proliferation factor 1)
- GRAMD1B (GRAM domain containing 1B)
- CASK (calcium/calmodulin dependent serine protein kinase)
- GOLGB1 (golgin B1)
- ZNFX1 (zinc finger NFX1-type containing 1)
- NCEH1 (neutral cholesterol ester hydrolase 1)
- AXL (AXL receptor tyrosine kinase)
- TBC1D22A (TBC1 domain family member 22A)
- LRRFIP1 (LRR binding FLII interacting protein 1)
- LAMC2 (laminin subunit gamma 2)
- JMJD1C (jumonji domain containing 1C)
- ARHGAP42 (Rho GTPase activating protein 42)
